Organism: Homo sapiens
Source: Harmonizome dataset CMAP Signatures of Differentially Expressed Genes for Small Molecules
Set type: small molecule perturbation
Association: gene-small molecule associations by differential expression of gene following small molecule perturbation
Measurement: gene expression by microarray

Increased expression (99):
SLC26A6, HFE, HLA-C, ICOSLG, RYR2, RHOH, DDR1-DT, TMPRSS4, DRC9, RPS3A, COPZ2, PLA2G2A, ZIC3, RUNX1, DENND2B, CDC25C, VIPR1, KLHL22, CYP1A1, RGR, TRMT9B, PTGDS, POMT2, GPM6A, SEL1L,
MYL4, ARHGEF15, OPRPN, MAPK8IP3, CD93, RAB3IL1, DCBLD2, PPP5C, RND2, ARTN, TMC6, TIMM50, ATAT1, SPN, LILRB3, CBFA2T2, DDX11, ATF6B, PCDHGA10, NDUFAF5, VN1R1, RRP12, ABCC3, APOM, CTBP2,
FXYD2, FOXN3, CD83, LMAN1, SIRT3, PDGFRB, CCDC134, TRIL, MUC5AC, CRIP1, CACNA1H, MAPK8, ALDH1A3, ZNF589, HEY2, FADS2, NFKBIB, SMARCD3, DNAJB12, NCOR2, ZER1, HAMP, TIPARP, GPD2, COL1A1,
ODAD2, FGD1, FZD1, ALDH3B1, CCDC85B, CYP1B1, RIN1, ESRRA, SLC1A4, DNAI2, PLEC, RND1, TRIM3, CD8A, RCAN3, GPR157, TMEM63A, HLCS, SDC3, ADRA1A, STARD8, PLAU, MATN1, SMAD6

Decreased expression (98):
- ABI3BP (ABI family member 3 binding protein)
- AKR1B10 (aldo-keto reductase family 1 member B10)
- ANKRD2 (ankyrin repeat domain 2)
- ASPN (asporin)
- BCORL1 (BCL6 corepressor like 1)
- C8ORF60
- CCDC25 (coiled-coil domain containing 25)
- CCDC69 (coiled-coil domain containing 69)
- CCP110 (centriolar coiled-coil protein 110)
- CCZ1B (CCZ1B vacuolar protein trafficking and biogenesis associated)
- CDK20 (cyclin dependent kinase 20)
- CDR2L (cerebellar degeneration related protein 2 like)
- CFAP44 (cilia and flagella associated protein 44)
- CGA (glycoprotein hormones, alpha polypeptide)
- CHRM3 (cholinergic receptor muscarinic 3)
- CHST8 (carbohydrate sulfotransferase 8)
- CLCA1 (chloride channel accessory 1)
- CLK1 (CDC like kinase 1)
- CLSPN (claspin)
- COX6A2 (cytochrome c oxidase subunit 6A2)
- CRLF1 (cytokine receptor like factor 1)
- CRY2 (cryptochrome circadian regulator 2)
- CUEDC1 (CUE domain containing 1)
- CYP26A1 (cytochrome P450 family 26 subfamily A member 1)
- EPHA2 (EPH receptor A2)
- ERMAP (erythroblast membrane associated protein (Scianna blood group))
- FANCE (FA complementation group E)
- FLNC (filamin C)
- FRMD1 (FERM domain containing 1)
- GABRB2 (gamma-aminobutyric acid type A receptor subunit beta2)
- GALK1 (galactokinase 1)
- GIT1 (GIT ArfGAP 1)
- GNAT2 (G protein subunit alpha transducin 2)
- GNAZ (G protein subunit alpha z)
- H2AC16 (H2A clustered histone 16)
- HNRNPA3P1 (heterogeneous nuclear ribonucleoprotein A3 pseudogene 1)
- HPN (hepsin)
- HSD17B1 (hydroxysteroid 17-beta dehydrogenase 1)
- IRAK4 (interleukin 1 receptor associated kinase 4)
- KDM5C (lysine demethylase 5C)
- KDM8 (lysine demethylase 8 (putative))
- KLK5 (kallikrein related peptidase 5)
- LARP6 (La ribonucleoprotein 6, translational regulator)
- LAX1 (lymphocyte transmembrane adaptor 1)
- LHX6 (LIM homeobox 6)
- LYRM9 (LYR motif containing 9)
- MAGEA3 (MAGE family member A3)
- METTL2B (methyltransferase 2B, tRNA N3-cytidine)
- MFSD11 (major facilitator superfamily domain containing 11)
- MTNAP1 (mitochondrial nucleoid associated protein 1)
- NAV2 (neuron navigator 2)
- NECTIN3 (nectin cell adhesion molecule 3)
- NNAT (neuronatin)
- NPM3 (nucleophosmin/nucleoplasmin 3)
- OCLM
- PALM (paralemmin)
- PDE8B (phosphodiesterase 8B)
- PITPNM1 (phosphatidylinositol transfer protein membrane associated 1)
- PLEKHM2 (pleckstrin homology and RUN domain containing M2)
- POM121 (POM121 transmembrane nucleoporin)
- PROS1 (protein S)
- RAB3A (RAB3A, member RAS oncogene family)
- RNF170 (ring finger protein 170)
- RNF43 (ring finger protein 43)
- ROM1 (retinal outer segment membrane protein 1)
- RUSC2 (RUN and SH3 domain containing 2)
- SAYSD1 (SAYSVFN motif domain containing 1)
- SCD5 (stearoyl-CoA desaturase 5)
- SEMA6D (semaphorin 6D)
- SERPINE2 (serpin family E member 2)
- SGCG (sarcoglycan gamma)
- SIGLEC15 (sialic acid binding Ig like lectin 15)
- SIRT2 (sirtuin 2)
- SIRT6 (sirtuin 6)
- SKI (SKI proto-oncogene)
- SLC12A8 (solute carrier family 12 member 8)
- SP1 (Sp1 transcription factor)
- SPRY2 (sprouty RTK signaling antagonist 2)
- SULT4A1 (sulfotransferase family 4A member 1)
- TARP (TCR gamma alternate reading frame protein)
- TENT5C (terminal nucleotidyltransferase 5C)
- TGFBRAP1 (transforming growth factor beta receptor associated protein 1)
- TM6SF1 (transmembrane 6 superfamily member 1)
- TMEM51 (transmembrane protein 51)
- TRAIP (TRAF interacting protein)
- TSC22D4 (TSC22 domain family member 4)
- TSGA10 (testis specific 10)
- USB1 (U6 snRNA biogenesis phosphodiesterase 1)
- WDR91 (WD repeat domain 91)
- XK (X-linked Kx blood group antigen, Kell and VPS13A binding protein)
- ZNF16 (zinc finger protein 16)
- ZNF205 (zinc finger protein 205)
- ZNF34 (zinc finger protein 34)
- ZNF37BP (zinc finger protein 37B, pseudogene)
- ZNF444 (zinc finger protein 444)
- ZNF639 (zinc finger protein 639)
- ZNF747 (zinc finger protein 747)
- ZSCAN26 (zinc finger and SCAN domain containing 26)

Gene set: lansoprazole-3529
